Organism: Mus musculus
Source: Enrichr library Gene Perturbations from GEO
Set type: genes differentially expressed after knockdown, knockout, mutation or overexpression of the named gene
Resource: http://www.ncbi.nlm.nih.gov/geo/

Up-regulated or higher (347):
1200015M12Rik, 2700079J08Rik, 9530029O12Rik, A130071D04Rik, A630023P12Rik, A630038E17Rik, Abracl, Adcy7, Adgre5, Agfg1, Ago1, Ahsa2, AI467606, AI661384, Akr1a1, Apobec3, Arl6ip1, Arl6ip5, Arpc3, Atp6v1d, Atp8b4, AU020206, AW112010, B2m, B4galnt1,
Baz1a, BC031181, BC035044, Bcl2, Bcl2a1a, Bcl2l11, Birc2, Brk1, Btg1, Btg2, C030046G05, C230085N15Rik, C78339, Casp1, Casp4, Ccl22, Ccl3, Ccl4, Cd2, Cd3d, Cd3g, Cd52, Cd53, Cd69, Cd74,
Cd82, Cd83, Cdc42se1, Cdc42se2, Cdk17, Cggbp1, Chaserr, Chordc1, Cish, Cnn2, Cnppd1, Cotl1, Cox4i1, Crlf2, Crtam, Cst7, Cstf2t, Ctss, Ctsw, Cxcl10, Cxcr3, Cxcr6, Cyfip1, D630039A03Rik, Dazap2,
Ddx17, Ddx3y, Dennd5a, Dgkz, Dnaja1, Dock2, Dync1i2, Ebi3, Eeig1, Efhd2, Egr1, Egr2, Eif2s3y, Eif3k, Elovl5, Entrep3, Eomes, F2r, Fau, Fbxo33, Fhip2b, Filip1l, Flna, Fmnl3, Fryl,
Ftl1, Fxyd5, Fyb1, Fyn, Gabarap, Gata3, Gbp3, Gbp7, Rgs16, Ghitm, Gimap4, Gimap8, GM19558, Gm4076, Gm5526, Gm5805, Gm6788, Gm8615, Gnai2, Gramd4, Grn, Gstp1, Gvin1, Gzmb, Gzmk,
H2-Aa, H2-Ab1, H2-Eb1, H2-K1, H2-Q6, H2-Q7, H2-T23, Hacd3, Helz2, Hexa, Hopx, Hp1bp3, Hsd17b10, Hspa5, Hsph1, Icos, Id2, Ifi205, Ifi209, Ifi211, Ifi27l2a, Ifi35, Ifih1, Ifitm1, Ifitm2,
Ifitm3, Ifng, Igh-VJ558, Ighg, Igkv6-23, Igkv8-30, Iglc2, Iglc3, Il2rg, Il4i1b, Il7r, Iqgap1, Itga6, Itgal, Itgb2, Itm2b, Itm2c, Izumo1r, Jak2, Jarid2, Jchain, Jpt1, Jund, Kbtbd11, Kdelr1,
Klrd1, Lamp1, Laptm5, Lasp1, Lat, Lgals3, Lilrb4a, LOC100048552, LOC100503721, LOC100504120, LOC433053, Lpxn, Lrp10, Lxn, Ly6e, Man1a, Mapkapk3, MARC2, Mcl1, Mcur1, Mndal, Morf4l1-ps1, Mpo, Mreg, Ms4a1,
Ms4a4b, Ms4a4c, Ms4a6b, Psap, Myl12b, Myl6, Mylip, Mzb1, Nab1, Ncf4, Ndfip1, Ndufa1, Ndufa13, Ndufa3, Ndufv3, Neat1, Nek7, Nfkbia, Nfkbid, Niban1, Nkg7, Nlrc5, Cnp, Nptn, Oaz1,
P2ry10, Papolg, Pdcd4, Pde2a, Pde3b, Peli1, Pf4, Phlda1, Pin4, Pitpnm1, Plac8, Pomp, Ppp1r18, Pptc7, Prr13, Prrc2b, Psenen, Psmb10, Ptger4, Ptpn18, Ptpn22, Ptprc, Rasa1, Rassf5, Rbpj,
Rbx1-ps, Rgcc, Rheb, Rnaset2a, Rnf125, Rnf145, Rnf149, Rnf19a, Rnf19b, Rnf213, Romo1, Rpia, Rpl12, Rpl17-ps10, Rpl17-ps9, Rpl22l1, Rpl26, Rpl27, Rpl28, Rpl34, Rpl35a, Rpl36, Rpl36al, Rpl37a, Rpl38,
Rplp2, Rps15, Rps27rt, Rps7, S100a10, S100a11, S100a4, S100a6, Samd9l, Saraf, Sash3, Satb1, Selenos, Selenow, Sem1, Serpina3g, Serpinb6b, Serpinb9, Sesn3, Sgk1, Spp1, Sh3bgrl3, Shisa5, Sidt2, Slfn2,
Smap2, Smpdl3a, Spata13, Srrm2, St6gal1, Stat1, Stat4, Stk10, Stk17b, Stx16, Sun2, Swap70, Syngr2, Tap2, Tapbp, Tcp11l2, Tent5c, Tgtp1, Thy1, Tmed9, Tmem123, Tmem160, Tmem230, Tmem259, Tmem50a,
Tmsb4x, Tnfaip3, Tnfrsf13c, Tnfrsf18, Tnip1, Lcp1, Tram1, Trat1, Trgv1, Trim30a, Tspan14, Tspan9, Tspyl3, Ttc13, Ubald2, Ubl3, Ubr4, Uimc1, Unkl, Xcl1, Ywhab, Zyx

Down-regulated or lower (253):
1110004F10Rik, 3000002C10Rik, A130040M12Rik, Acot9, Actb, Actg1, Actn1, Adsl, ADSS, Ahcy, Aldoa, Apoo, Arhgdia, Asf1b, Atp5f1b, Atp5f1c, BC094435, Bccip, Bnip3, Brix1, Btla, C1qbp, Ccna2, Ccne2, Ccng1,
Ccr7, Cct2, Cct5, Cct7, Cct8, Cd200, Cdc6, Cdca5, Cdk1, Cdk4, Cdkn1a, Cdt1, Cept1, Crabp2, Cse1l, Ctps1, Cyc1, Dck, Dctpp1, Ddias, Ddt, Ddx1, Ddx39a, Ddx3x, Dek,
Dis3, Dnajc9, Dpy30, Dusp5, Dut, Dynll2, Eed, Eif2b1, Eif2s3x, Eif3d, Eif3e, Eif3m, Eif4enif1, Eif5a, Eno1b, Erh, Ero1a, Exoc2, Ezh2, Fabp5, Fbl, Fcf1, Fen1, Fkbp1a, Gapdh,
Gars1, Gbp2, Gcsh, Gemin6, Gm10293, Gm10709, Gm12508, Gm17748, Gm2223, Gm2606, Gm2710, GM3601, Gm5643, Gm6756, Gm8225, Gmnn, Got1, Gpi1, Gpr171, Grpel1, H2ac23, H3f5, H4c3, Hat1, Hk2,
Hmgb1l, Hmgn1, Hmgn2-ps1, Hnrnpa1, Hnrnpdl, Hnrnpf, Hpf1, Hprt1, Hsp90ab1, Hspa14, Hspd1, Ifi47, Irf4, Irf8, Itm2a, Kars1, Ldha, Lig1, LOC100503055, LOC381765, LOC665506, Lsm8, Lsp1, Lyar, Macroh2a1,
Mad2l1, Magoh, Mak16, Mcm2, Mcm3, Mcm4, Mcm5, Mcm6, Mcm7, Mif, Mmadhc, Mrpl40, Mrto4, Msh6, Naa20, Nae1, Nap1l1, Ncapg2, Ncaph, Nedd8, Nhp2, Nme2, Nop58, Npm1, Nsun2,
Nup107, Nup37, Oaz1-ps, Orc6, Oxct1, Paics, Pbdc1, Pbk, Pclaf, Pcna, Pgam1, Pgk1, Phf5a, Pim2, Pkm, Plrg1, Pmpcb, Pno1, Polr2b, Ppa1, Ppia, Ppid, Ppp1ca, Prim1, Prmt5,
Prpf8, Psat1, Psma2, Psmb7, Psmd12, Psmd14, Psmd6, Pttg1, Rab5if, Rabggtb, Ranbp1, Rars1, Rbmxl1, Rcl1, Rfc4, Rfc5, Rgs1, Rgs10, Rilpl2, Rpa1, Rpl10, Rpl14-ps1, Rpl31-ps17, Rpl4, Rpl7,
Rplp0, Rps2, Rps27l, Rrm1, Rrm2, Ruvbl1, Ruvbl2, Sdhd, Sf3b6, Sfr1, Sfxn1, Shcbp1, Slbp, Slc25a5, Slfnlnc, Snhg3, Snhg6, Snrpa1, Snrpb, Spry1, Srm, Srsf1, Ssrp1, Suclg1, Sumo2,
Tcp1, Tdg, Tex30, Tfdp1, Timm17a, Timm23, Timm8b, Tipin, Tmem126a, Top2a, Tpi1, Trim28, Tuba1b, Tubb5, Tyms, Uba2, Ubb-ps, Ube2v1, Uhrf1, Uqcrfs1, Usp1, Utp4, Xist, Rad51, Ybx3,
Zfas1, Zfp52, Zmat3

Set: Itk KO mouse GSE12465 sample 2700
Study: GSE12465
